Organism: Homo sapiens
Source: Enrichr library LINCS L1000 Chem Pert
Set type: genes differentially expressed after treatment with a drug or compound
Resource: https://clue.io/

Up-regulated or higher (66):
AASS ADGRE3 ADH5 AKAP9 ALDH4A1 ALDH9A1 AMPH ANXA11 APC2 APOC4 ARHGAP19 ASGR2 ATG5 ATP2B2 BCLAF1 BDH2 BIRC2 BMP2K BRCA2 BTBD3 CAB39 CASC3 CCDC81 CD44 CDC40
CDC42EP1 CEP76 CPA2 CRB1 CREBBP DBP DCK DNAI2 DPT DPY19L2P2 EXOSC9 GABBR2 GHR GRN GTF2H3 GYS1 HIF1A ICOS IQCH KNG1 KNOP1 KRT12 LMO4 NAP1L1 NKAPD1
NMT1 OLFML2B PPIB PPID PTPN13 RAP1GAP RFX5 RPP38 SH3BP5 SMYD3 STIMATE TLCD3A TRAPPC3 UGDH UTP25 WDR83OS

Down-regulated or lower (54):
ACOX1, ADK, AFF1, AGPAT2, AKR1A1, ARHGEF40, ASB1, ATP6V0E1, CCL18, CCL8, CDKL5, COPS7B, CTTN, DAXX, DDX27, DMP1, EGFR, EI24, ENOPH1, FAM234B, FCER2, GNA15, GP9, GPR25, GUCA2B,
GYG2, HUNK, IL16, IPO9, ITGB4, KAZN, KLHDC8A, KRT31, MAGEB2, MELK, MIS18A, MMP1, MYL9, MYO1F, NIPSNAP1, NPBWR2, NR0B1, OXCT1, PKLR, PMP22, PPIG, PRUNE1, TALDO1, TANC2, TOR1AIP1,
ZC2HC1C, ZNF783, ZNF821, ZNHIT2

Gene set: CPC006 A673 6H-pac 1-10.0
